Organism: Homo sapiens
Source: Enrichr library LINCS L1000 Chem Pert Consensus Sigs
Set type: genes differentially expressed after treatment with a drug or compound
Resource: https://maayanlab.cloud/sigcom-lincs/#/Download

Up-regulated or higher (244):
ACAT2, ADD3, ADH5, ADM, ALG6, AMD1, ANGPT1, ANOS1, ANXA2, APBB2, APOD, ATP2A3, AURKB, AZGP1, B3GNT2, BCL11A, BSPRY, BUB1, CA12, CALML5, CAND1, CAPN1, CCDC86, CCNA2, CCNF,
CD177, CD34, CD38, CD44, CDC20, CDC6, CDCA4, CDK1, CDKN2A, CDS1, CENPF, CHI3L1, CHI3L2, CHIC2, CIAO3, CITED2, CKAP4, CKS2, CNOT3, COL11A1, COL6A2, COQ2, COXFA4L2, CPM, CRIP1,
CTPS1, CYB5R2, CYCS, CYP4B1, DBI, DCN, DCT, DERA, DLGAP5, DNAJC9, DNM1L, DNMT3B, DSCC1, DSP, DTL, DUSP5, DUT, EIF5A, ESR1, FABP7, FAR2, FASN, FOLR1, FOXM1, GAL,
GJA1, GNAI1, GOLM1, GRIA2, GTPBP8, HACD1, HEBP2, HERPUD1, HHEX, HK2, HLA-DQA1, HMGB2, HOXC6, HPGD, HSPA4L, IDI1, IGF2BP3, IMPA2, INA, INAVA, INPP5F, JAK1, KCNK3, KIF11, KIF14,
KIF4A, KRT19, KRT5, KRT8, L1CAM, LAMP5, LGALS2, LIN28A, LMNB1, LOX, LTF, LUM, LYN, MAD2L1, MAP7, MCM10, MCM2, MCM4, MCM6, MEIS2, METRN, MFAP5, MRPS12, MRPS16, MYB,
NCBP1, NEFH, NEFM, NEK2, NID2, NME4, NPR3, NREP, NUSAP1, NVL, ODC1, OIP5, OPN3, P2RX5, PDE8B, PDGFRA, PDIA6, PEG10, PERP, PFKL, PITX1, PLCL2, PLCXD1, PLEKHF2, PLK2,
PLOD2, PLXNC1, PON3, POP5, POSTN, PRKCB, PROM1, PRPF4, PRSS8, PSIP1, PSMD6, PTGER3, PTGER4, PTTG1, PYCARD, QDPR, RAB3B, RAP2C, RASA1, RCAN2, REEP1, RGS16, RGS4, RNF139, RRM2,
SCAF11, SCD, SCG5, SCGB1D2, SCGB2A1, SELENOT, SFRP4, SIDT1, SINHCAF, SLC16A1, SLC25A32, SLC27A2, SLC2A3, SLC38A1, SLC5A6, SMAD1, SMC2, SMC6, SNAP25, SNRNP25, SOD2, SRSF1, SRSF6, SSBP2, SST,
STK10, STMN2, STUB1, SUB1, TAGLN2, TCEAL9, TCF4, TCL1A, TF, TFRC, TGFB1, THBS2, THY1, TM9SF3, TMEM126B, TMEM158, TMEM45A, TMPO, TMPRSS3, TMSB15A, TOP2A, TPD52L1, TRA2A, TRA2B, TRMT5,
TUBB4B, TXNDC9, UBE2C, UBE2N, UBE2S, UBL3, UCP2, UGP2, VCL, VTCN1, WASF1, WASHC4, WEE1, XPO1, YME1L1, YWHAH, ZBTB18, ZNF207, ZWINT

Down-regulated or lower (249):
A2M, ABCC3, ABCC5, ACTA2, ACTC1, ACTG2, ACTN2, ADAM9, ADIRF, ADO, ADORA2B, AGTR1, AHR, AIF1, AKR1C3, ALCAM, ALDH1A2, ALDH6A1, ALDOB, ANKS1A, ANXA10, AOAH, AP1G2, APOBEC3G, AQP3,
AQP9, AREG, ARHGEF40, ATP9A, BCAM, BCHE, BLVRB, BPHL, BTN2A1, C1QTNF3, C3AR1, C5AR1, C7, CAMLG, CANT1, CASQ2, CAST, CCL17, CCL5, CCR1, CCR5, CD163, CD3D, CD86, CD8A,
CD8B, CD93, CDH17, CDK5RAP3, CDKN1A, CDKN1B, CEACAM1, CEACAM5, CEACAM6, CEBPB, CELF1, CFI, CHMP6, CHN2, CKM, CLDN5, CLEC5A, COL14A1, COMT, COQ8A, CPA3, CSF1R, CSRP1, CXCL5, CYFIP2,
CYP1A1, CYP2C9, CYP4F3, DAXX, DEFA5, DEFA6, DES, DHRS9, DLD, DMAC2L, DMBT1, DOCK4, DPEP1, DUSP3, DUSP6, DVL3, DYNLRB1, DYSF, ECI2, EGR1, EPHB2, ERAP2, F13A1, FABP4, FCGR2B,
FCGR3B, FGF13, FGFR1, FGFR3, FKBP11, FOLR2, FPR1, FUCA1, GALNT11, GAPDH, GATA2, GATA6, GBP2, GCA, GDF15, GIMAP4, GIMAP5, GMDS, GNA15, GPR137B, GPR171, GPR183, GPX2, GSTO1, GTF2IRD1,
GZMA, HBB, HMG20B, HOPX, HS3ST1, IFI27, IFI44, IFI6, IFNAR2, IGBP1, IL7R, ITK, JAM3, KCNJ15, KCTD12, KIF13B, KLC1, KLHDC10, KLRB1, KRT17, LAMC2, LCK, LEF1, LPP, LPXN,
LRP4, LRRFIP1, LYPD1, MAF, MAFG, MAGED2, MAOA, MAST4, MDK, MICALL1, MID1, MKNK1, MMP19, MT1E, MT1F, MT1G, MT1H, MT1HL1, MT1X, MT2A, MYH11, MYH3, MYL1, MYLK, NFAT5,
NPY1R, NUP85, PCK2, PDLIM5, PHLDA1, PLAAT3, PMEPA1, PPBP, PRKCA, PRKCH, PTPRN2, QKI, RABGGTB, RAMP1, RASGRP3, RBFOX2, REG1A, REG1B, REG3A, RGCC, RGL1, RNASE1, RNF128, RNF43, RNF5,
RPS6KA2, RRAS2, S100A12, S100A2, S100A9, S100P, S1PR1, SASH1, SCD5, SERPINB6, SLC12A2, SLC7A11, SLC7A9, SMC1A, SMOX, SMPX, SNX1, SNX11, SPINK1, SPRR2B, SRC, STAB1, STK17A, SYNM, TAOK3,
TCF7, TFF3, TGFBI, THBD, TLR2, TLR4, TM4SF1, TMEM94, TNFRSF10B, TNNI1, TOX3, TPSAB1, TPSB2, TREM1, TRIOBP, TSPAN8, TYROBP, UGT2B15, UPK1B, VSIG4, VWF, ZDHHC11, ZFPM2, ZNF277

Gene list: Lidamidine
